Organism: Mus musculus
Source: Enrichr library RNAseq Automatic GEO Signatures Mouse
Set type: genes differentially expressed between conditions of a GEO RNA-seq study

Up-regulated or higher (250):
4921509O09Rik, 9930111J21Rik1, Abca6, Adam8, Adamts8, Adcy1, Adcy7, Add3, Adgre1, Adh1, Aebp1, Ahr, Aldh1a1, Alox15, Anxa5, Arhgap15, Arhgap30, Arhgap45, Arhgef6, Aspn, Atrnl1, B3gnt9, Bcl2a1d, Bgn, C1qtnf3,
C2, C3ar1, Cacna1g, Cadps, Casp12, Ccbe1, Ccl22, Ccl6, Ccl9, Ccn5, Ccr2, Cd209g, Cd226, Cd300ld, Cd34, Cd48, Cd52, Cd53, Cd74, Cd86, Cdh11, Cdh4, Cdon, Cfb, Cfd,
Ciita, Clec2d, Clec4a1, Clec4a3, Clec4b1, Clec4n, Clec5a, Clmp, Cmtm3, Col7a1, Coro1a, Cpa3, Cpe, Cpq, Crip1, Ctsk, Ctss, Cyb5a, Cybb, Ahrr, Cyp26b1, Cyp2f2, Cytip, Dchs1, Dcn,
Dkk2, Dmrt2, Dock2, Dok2, Dram1, Eeig2, Efemp1, Emb, Emilin1, Entpd1, Nbl1, Epha3, Evi2a, Fam174b, Fbln1, Fbln5, Fcer1g, Fcgr2b, Fcgr3, Fcrl2, Fgd2, Fgr, Fkbp7, Fmnl1, Galnt5,
Gem, Glipr1, GM14548, Gm15931, Gm2a, Gng10, Gng11, Gpc4, Gpr165, Gpx8, Gria1, H2-Aa, H2-Ab1, H2-DMa, H2-DMb2, Hmcn1, Ifi209, Ifitm3, Igfbp2, Igsf10, Ikzf1, Il10ra, Il13ra2, Il1rap, Inpp5d,
Irf8, Ism1, Itgam, Itgax, Itgb2, Itih5, Kcnab2, Kcne3, Kcne4, Kcnj8, Kctd12, Kdr, Laptm5, Lcp2, Lepr, Lgals1, Lhfpl2, Lilra6, Lilrb4a, Lix1l, Lrch2, Lrrc17, Lsamp, Lsp1, Lum,
Lyn, Lypd1, Lyz1, Lyz2, Marchf1, Masp1, Mcpt4, Mgl2, Mmp19, Mmp2, Mmp27, Mocs2, Mpeg1, Mrc1, Ms4a4c, Ms4a6c, Ms4a6d, Myo1f, Myo1g, Myoc, Naaa, Naga, Nceh1, Nckap1l, Nfam1,
Nfatc4, Nrros, Ntn1, Ntrk2, Nupr1, Olfm1, Olfml1, Osr2, Pam, Pcdh20, Pid1, Pik3cd, Pik3cg, Pip4k2a, Pira1, Pirb, Pkdcc, Ccn3, Ppic, Ppp2r2c, Prex1, Pros1, Psmb8, Ptchd4, Ptgfr,
Ptprc, Ptpro, Qpct, Rab43, Rac2, Rarres2, Reck, Rftn2, Rnase4, S100a10, S100a4, Sema3a, Sla, Serpina3n, Serping1, Sez6l, Sp5, Sirpa, Gda, Slc27a3, Slfn2, Spi1, Spon1, St8sia4, Rp2,
Tceal9, Tent5a, Tgfbi, Tgfbr2, Thbs2, Thbs4, Thsd4, Thy1, Tlr4, Tm6sf1, Tm7sf3, Tmem132c, Tmem26, Tmem47, Tmsb4x, Lcp1, Twist1, Twist2, Tyrobp, Vegfc, Vstm2a, Vwa5a, Wdfy4, Wnt2, Zfp385b

Down-regulated or lower (250):
3000002C10Rik, Dcc, Abhd2, Abhd6, Ablim2, Adamts20, Adgra3, Adgrl2, Adnp, Afdn, AI661453, Ammecr1, Ank3, Appl2, Arhgap32, Arhgef37, Arhgef4, Arid4a, Atad2b, Atg9b, Baz1a, Baz2a, Bcl9, Braf, Camta1,
Capn8, Carmil1, Ccdc15, Ccser1, Cdc14a, Cdh1, Cdh6, Cdkn1a, Cds1, Celsr1, Celsr2, Chd7, Cnfn, Cntn2, Cobl, Cobll1, Col6a5, Cpeb2, Crybg2, Csgalnact1, Csnk1g3, Ctdp1, Ctif, Ctps1, Cux1,
Dach1, Dcbld1, Dennd2c, Deptor, Dlx3, Dmpk, Dnah7b, Dnajc7, Dock5, Dsp, Efna5, Egr3, Eif2s3x, Eif5b, Epb41, Epb41l4a, Epg5, Ephb1, Eps8l2, Erc1, Esrp1, Eva1c, Evpl, Fam135a, Farp2,
Fgfr3, Fhod3, Fmn1, Fnbp1l, Foxn1, Foxp1, Frrs1, Gan, Gata3, Gltp, Gm12346, Gm14048, Gm14117, Gm14633, Gm20696, GM21967, Gm2223, Gm2606, Gm44060, Grhl1, Gtf3c2, Gvin-ps4, Hipk2, Hmbox1, Hoxc13,
Hunk, Inf2, Jmy, Kalrn, Kcnh1, Kdm5c, Kif1b, Kif2a, Krt74, Krt80, Krtap4-2, Krtap4-20, Krtap4-22, Krtap4-8, Krtap9-1, Krtap9-21, Lef1, Lhx5, Lmo7, Lonrf1, Lzts1, Maml3, Map3k20, Map3k5, Map3k9,
Map7, Mapre3, Marchf3, Mast4, Mcc, Mgat5, Mical2, Mical3, Mid2, Mief1, Mitf, Mpzl1, Mpzl2, Mroh4, Msx2, Myb, Myh14, Myo10, Myo3a, Myom3, Naa25, Nav2, Nccrp1, Nectin1, Nek5,
Nhsl1, Nipal3, Notch1, Numb, Nup210, Nxpe3, Osbp2, Oxct2a, Pabpc1, Pard3, Patj, Pcdh1, Pcdh19, Phactr4, Pigm, Pik3c2b, Pik3cb, Pla2g4b, Plb1, Plekhg1, Plk-ps1, Plxna2, Plxnb1, Pon2, Ppargc1a,
Ppl, Ppp1r13b, Ppp1r13l, Ppp4r4, Prdm1, Prkcq, Prom2, Proser2, Ptpn12, Ptpn13, Ptpn3, Ptprk, Rab27b, Rabgef1, Rap1gap, Rapgef2, Rasgef1b, Rbbp6, Reps1, Rhpn2, Rnf43, Robo1, Rpl3-ps1, Rpp40, Sack1c,
Sbk3, Scnn1a, Scube2, Sema6a, Sema7a, Serpinb13, Sh2d4a, Shroom3, Sipa1l1, Slc16a6, Slc22a23, Slc25a20, Slc25a37, Slc30a1, Slc7a8, Smad6, Smpd3, Spint2, Spry4, St8sia1, St8sia6, Ston2, Stox2, Stra6, Strbp,
Sytl2, Tagln3, Tchh, Tenm2, Tfap2a, Tfap2c, Tjp1, Tjp2, Tmcc3, Tmprss11f, Tmtc3, Tnik, Trim12a, Trim59, Ush1g, Usp54, Usp6nl, Vsig10l, Wipf2, Wnt4, Wwc1, Zfp185, Zfp618, Zfp750, Zfp827

Set: Sustained Activated Beta-Catenin Dermal GSE60569 1
Study: GSE60569
